# BC-57-KZ72_1uM

Organism: Homo sapiens
Source: Harmonizome dataset NIBR DRUG-seq U2OS MoA Box Gene Expression Profiles
Set type: drug perturbation
Association: gene-drug perturbation associations by differential expression of gene following drug perturbation
Measurement: gene expression by RNA-seq

Dose=1uM, AMP-Activated Protein Kinase (AMPK) Activators targeting PRKAA1, PRKAA2, PRKAB1 (Novartis, 11360391)

Increased expression (12):
MYL6 NPC2 RPS3 TRAP1 SERTAD1 LMNA THOC6 CD151 RBM8A UFD1 KIF22 ARF5

Link: https://pubchem.ncbi.nlm.nih.gov/compound/11360391
